Gene list: BRD-K30849099_-666_A375_6.0_h_10.0_um
Species: Homo sapiens
Database: Harmonizome dataset LINCS L1000 CMAP Signatures of Differentially Expressed Genes for Small Molecules
Set type: small molecule perturbation
Association: gene-small molecule associations by differential expression of gene following small molecule perturbation
Measurement: gene expression by L1000 assay

Increased expression (41):
- 1060P11.3
- ADRB2 (adrenoceptor beta 2)
- ATF3 (activating transcription factor 3)
- BEX1 (brain expressed X-linked 1)
- BNIP3L (BCL2 interacting protein 3 like)
- CHI3L1 (chitinase 3 like 1)
- CLDN3 (claudin 3)
- DDX3Y (DEAD-box helicase 3 Y-linked)
- DIPK1A (divergent protein kinase domain 1A)
- DRAM1 (DNA damage regulated autophagy modulator 1)
- DUSP1 (dual specificity phosphatase 1)
- DUSP4 (dual specificity phosphatase 4)
- EIF1AY (eukaryotic translation initiation factor 1A Y-linked)
- FHL2 (four and a half LIM domains 2)
- FIS1 (fission, mitochondrial 1)
- GADD45B (growth arrest and DNA damage inducible beta)
- H1-2 (H1.2 linker histone, cluster member)
- H2BC12 (H2B clustered histone 12)
- H2BC8 (H2B clustered histone 8)
- ISG20 (interferon stimulated exonuclease gene 20)
- JUN (Jun proto-oncogene, AP-1 transcription factor subunit)
- KCNMA1 (potassium calcium-activated channel subfamily M alpha 1)
- MAST2 (microtubule associated serine/threonine kinase 2)
- MT1F (metallothionein 1F)
- MT1G (metallothionein 1G)
- MT1M (metallothionein 1M)
- MYC (MYC proto-oncogene, bHLH transcription factor)
- NR4A3 (nuclear receptor subfamily 4 group A member 3)
- NT5E (5'-nucleotidase ecto)
- OAT (ornithine aminotransferase)
- PDE4B (phosphodiesterase 4B)
- PTGER4 (prostaglandin E receptor 4)
- RGCC (regulator of cell cycle)
- RGS2 (regulator of G protein signaling 2)
- RHOB (ras homolog family member B)
- SCUBE2 (signal peptide, CUB domain and EGF like domain containing 2)
- STC2 (stanniocalcin 2)
- TMEM45A (transmembrane protein 45A)
- TSPAN7 (tetraspanin 7)
- TUBB2A (tubulin beta 2A class IIa)
- VNN1 (vanin 1)

Decreased expression (60):
LAPTM4B, THBS1, ALDH3A1, GPX2, TFPI2, PVALB, MGP, GULP1, NID1, VCAN, PPARG, TNFRSF21, TIPARP, INTS3, MECOM, IGFBP3, TACSTD2, ADGRF5, AKR1C2, SCNN1A, TJP2, SLC7A11, TGFBR2, VSNL1, IER3,
PLS3, LGALS3BP, NFIB, FZD7, CTSC, PRKAR1A, ID1, PRSS23, AKR1C1, RASA1, XIST, DDIT4, THBS2, CEMIP2, NQO1, ARID4B, DKK1, RNF128, BTBD3, HOXA5, BAMBI, ID3, LAMB1, NR2F1, BEX3,
ARL4C, FLRT3, SKAP2, ERBB3, HES1, EDNRB, CASP2, SYT1, ALDH1A3, PHACTR2
